nordihydroguaiaretic acid-5220
Homo sapiens, Harmonizome dataset CMAP Signatures of Differentially Expressed Genes for Small Molecules

Set type: small molecule perturbation
Association: gene-small molecule associations by differential expression of gene following small molecule perturbation
Measurement: gene expression by microarray

Increased expression (100):
ABCC3, ADAM22, AKR1C1, AQP3, ARC, ARID4B, ARNT, ART1, BST2, CACNB1, CD101, CEACAM3, CHRNB1, CYP27A1, DAGLA, DHX34, DICER1, DNAH17, DNAJA4, DSTYK, EGF, EPB41L4B, EPHB2, EXPH5, FGL1,
FLJ11292, FLJ11710, GAL3ST4, GAP43, GLYR1, GPR143, GRIK5, GRIP2, HOXB5, HTR1D, ICA1, IFI35, IL17RA, INPP5D, IRF4, JUND, KCNMA1, KCNS1, LAMP1, LLGL1, LRRC61, LYL1, MAGEB2, MAOA, MAP2,
MINDY3, MTA1, MUC5B, MYB, MYH14, NDRG1, NEUROG2, NF1, NOP16, NRIP3, ODAD2, PCDHA5, PCK1, PCSK6, PLAU, PQBP1, PRDX2, PTHLH, PTPN21, RASGRP2, RPL18, S100A13, SCN10A, SEMA3F, SLC12A4,
SLC35D1, SLC6A6, SLCO2A1, SOS2, SRCAP, SRPK2, SRSF7, STAB1, STIM1, STK17A, SUGP1, TCEAL2, TMCC2, TOP3A, TPMT, TRIM10, ULK2, VCAN, VIPR1, WSB1, XRCC4, ZBTB7A, ZNF10, ZNF440, ZNF862

Decreased expression (96):
- TRAF2 (TNF receptor associated factor 2)
- ACYP1 (acylphosphatase 1)
- DDIT3 (DNA damage inducible transcript 3)
- YIPF3 (Yip1 domain family member 3)
- KIF20B (kinesin family member 20B)
- SIK1 (salt inducible kinase 1)
- CLDN15 (claudin 15)
- STARD5 (StAR related lipid transfer domain containing 5)
- ACYP2 (acylphosphatase 2)
- TFAP4 (transcription factor AP-4)
- TAP1 (transporter 1, ATP binding cassette subfamily B member)
- PRKX (protein kinase cAMP-dependent X-linked catalytic subunit)
- PTCD2 (pentatricopeptide repeat domain 2)
- ZNF446 (zinc finger protein 446)
- CENPO (centromere protein O)
- LAMA3 (laminin subunit alpha 3)
- DAPP1 (dual adaptor of phosphotyrosine and 3-phosphoinositides 1)
- LRP5L (LDL receptor related protein 5 like (pseudogene))
- KPTN (kaptin, actin binding protein)
- MICALL2 (MICAL like 2)
- FAM50B (family with sequence similarity 50 member B)
- KLHL28 (kelch like family member 28)
- MAGI1 (membrane associated guanylate kinase, WW and PDZ domain containing 1)
- RNF2 (ring finger protein 2)
- NOL12 (nucleolar protein 12)
- ZNF787 (zinc finger protein 787)
- GEMIN8 (gem nuclear organelle associated protein 8)
- QPCT (glutaminyl-peptide cyclotransferase)
- SLC16A10 (solute carrier family 16 member 10)
- CHST10 (carbohydrate sulfotransferase 10)
- SLC68A1 (solute carrier family 68 member 1)
- EAF2 (ELL associated factor 2)
- SNAPC2 (small nuclear RNA activating complex polypeptide 2)
- SLC16A2 (solute carrier family 16 member 2)
- TMEM212 (transmembrane protein 212)
- RIBC2 (RIB43A domain with coiled-coils 2)
- CTDP1 (CTD phosphatase 1)
- SOWAHC (sosondowah ankyrin repeat domain family member C)
- CCNO (cyclin O)
- ZCWPW1 (zinc finger CW-type and PWWP domain containing 1)
- ETAA1 (ETAA1 activator of ATR kinase)
- CDT1 (chromatin licensing and DNA replication factor 1)
- ANKRD36 (ankyrin repeat domain 36)
- FBXL2 (F-box and leucine rich repeat protein 2)
- GID4 (GID complex subunit 4 homolog)
- PMCH (pro-melanin concentrating hormone)
- DNM1 (dynamin 1)
- ATP8B2 (ATPase phospholipid transporting 8B2)
- P3H4 (prolyl 3-hydroxylase family member 4 (inactive))
- TCTN1 (tectonic family member 1)
- MBTD1 (mbt domain containing 1)
- UBXN6 (UBX domain protein 6)
- AAAS (aladin WD repeat nucleoporin)
- GPATCH3 (G-patch domain containing 3)
- CAMTA2 (calmodulin binding transcription activator 2)
- MKNK2 (MAPK interacting serine/threonine kinase 2)
- CHKB (choline kinase beta)
- IL22 (interleukin 22)
- SLC2A8 (solute carrier family 2 member 8)
- METRN (meteorin, glial cell differentiation regulator)
- GLS2 (glutaminase 2)
- ZBED1 (zinc finger BED-type containing 1)
- QPCTL (glutaminyl-peptide cyclotransferase like)
- PLEKHA6 (pleckstrin homology domain containing A6)
- SLC44A1 (solute carrier family 44 member 1)
- TRDMT1 (tRNA aspartic acid methyltransferase 1)
- KIFC1 (kinesin family member C1)
- RFTN1 (raftlin, lipid raft linker 1)
- PNPLA6 (patatin like domain 6, lysophospholipase)
- MON1B (MON1 vesicular trafficking associated B)
- HOXA4 (homeobox A4)
- SLC25A23 (solute carrier family 25 member 23)
- PMM1 (phosphomannomutase 1)
- H4C3 (H4 clustered histone 3)
- CBX4 (chromobox 4)
- CLSPN (claspin)
- CGA (glycoprotein hormones, alpha polypeptide)
- NLK (nemo like kinase)
- WDR25 (WD repeat domain 25)
- FAM186A (family with sequence similarity 186 member A)
- FURIN (furin, paired basic amino acid cleaving enzyme)
- CYP26A1 (cytochrome P450 family 26 subfamily A member 1)
- FARP1 (FERM, ARH/RhoGEF and pleckstrin domain protein 1)
- NDST2 (N-deacetylase and N-sulfotransferase 2)
- CLN6 (CLN6 transmembrane ER protein)
- DCP1A (decapping mRNA 1A)
- KDM5C (lysine demethylase 5C)
- TRMT2A (tRNA methyltransferase 2A)
- MRM1 (mitochondrial rRNA methyltransferase 1)
- CEP72 (centrosomal protein 72)
- PTK6 (protein tyrosine kinase 6)
- MXD3 (MAX dimerization protein 3)
- CMKLR2 (chemerin chemokine-like receptor 2)
- DDX54 (DEAD-box helicase 54)
- SH2D4A (SH2 domain containing 4A)
- LAMB3 (laminin subunit beta 3)
